Gene list: Lumateperone (tosylate)_CHP-212
Species: Homo sapiens
Database: Harmonizome dataset Tahoe Therapeutics Tahoe 100M Perturbation Atlas
Description: Lumateperone (tosylate) perturbation in CHP-212 cell line (Tahoe Therapeutics)
Set type: drug perturbation
Association: gene-drug perturbation associations by differential expression of gene following drug perturbation
Measurement: gene expression by RNA-seq

Increased expression (100):
VCL FMN1 LSAMP EXT1 NALF1 NRG1 THSD4 LRFN5 TLE4 LINGO2 DST TPST1 PDE3A B3GALT1 PRKCA LPP ANTXR1 LIMCH1 FNDC3B TPM4 STAT1 SMYD3 GREM2 PTPRE SIK2
AHR FN1 ZSWIM6 NPAS2 LGR5 AUTS2 TPM1 RABGEF1 DDX5 TMTC2 DNM3 RNF213 FNDC3A NREP ADAMTS1 TIMP3 HNRNPA2B1 CPED1 ADGRB3 ATXN1 JMJD1C ATM ZMYM2 FERMT2 SCG2
RAD51B KLHL13 ATRNL1 LARGE1 TENM4 NFAT5 UBR5 RIGI PLAT SPOP IGFBP5 SMURF2 MACF1 MMAB MX2 PDZRN3 SLITRK6 PALM2AKAP2 ZBTB20 GPATCH8 SOS1 VMP1 LIMA1 KCTD16 BLTP1
BBX COL4A5 SLIT2 RBMS3 TRIP12 NFE2L2 LIMS1 ADARB1 REV3L ZNF124 CAPZA2 ITPR2 HNRNPD SETBP1 CTSB PITPNC1 MTAP EXOC4 SMC5 MMP16 IFI16 CNTN4 DYNC2I1 AMOTL1 STC1

Decreased expression (100):
DDX1, GAPDH, IGF2, RPS6, ACTG1, VIM, EIF1, RPL19, COL1A1, PTMA, NUCKS1, RPS25, LMNA, RPL34, AKT3, RPL35A, WDR45B, PCDH9, B2M, S100A6, HNRNPU, RPS23, HMGB2, PHIP, RPLP1,
RUNX1, TMSB10, NME2, ARID4B, EEF2, ANXA2, NDRG1, KDM3A, RPS16, CDH10, GDF15, PTGES2, FTL, RPL38, AGAP1, RTN4, RPS8, TLK2, DDIT4, RPS24, GATAD2B, CCND1, NCAM2, LGALS1, S100A10,
WSB1, MAP4K4, TIMP2, BMPR2, RPL28, TOB1, QKI, MTDH, RPL26, CLINT1, LGALS3BP, EFNA5, RPS15, RAB1A, GOLGA4, SPAG9, HMGA1, TOP2A, HBS1L, CNOT1, RPL11, KMT2E, WAC, RPL36, AFF4,
RSL1D1, OGA, ARID2, PPM1D, RNF145, G3BP1, ELF2, NUFIP2, RPS13, NPEPPS, RALYL, KLHL24, NAMPT, UBE2O, AFTPH, HDAC2, RPS21, ARL6IP1, CBFB, FUS, RPS20, UBE2B, RACK1, CBL, HLA-A
